# VIM KD human GSE17802 sample 814

Organism: Homo sapiens
Source: Enrichr library Gene Perturbations from GEO
Set type: genes differentially expressed after knockdown, knockout, mutation or overexpression of the named gene
Resource: http://www.ncbi.nlm.nih.gov/geo/

Up-regulated or higher (312):
ACTG1, ACTN1, ADAM15, ADCY3, ADI1, ADSL, AK3, ALDH1L2, ALDH9A1, ALPP, AMY1C, AMZ2, ANPEP, ANXA5, ANXA8, APEX1, ARL1, ARL2, ARPC1A, ASNS, ATF4, ATIC, ATP5F1A, ATP5MF, ATP5PB,
ATP6V1B2, ATP6V1G1, BCAR3, BCKDHA, BLVRA, BOP1, BRI3, BTBD2, CAMK2N1, CAMLG, CAP1, CAPN1, CAPNS1, CAVIN3, CBS, CCNG1, CD44, CD99, CDC37, CDCA7L, CEBPD, CHCHD2, COL17A1, COMT, COPA,
COPS3, COPS5, COX7A2L, COX8A, COXFA4, CRELD2, CUEDC2, DAD1, DARS1, DBT, DCTN4, DDX17, DEGS1, DHPS, DHRS3, DPM3, DPYSL2, DYNC1H1, DYNLRB1, DYNLT1, ECH1, ECHDC2, EEF1G, EEF2, EIF2S3,
EIF4B, ELOB, EML2, EMP3, ENO1, EPN1, EPRS1, ESD, FAU, FBXO21, FDFT1, FEM1A, FLOT2, FOS, FSCN1, FTH1, FXYD5, GAPDH, GDI2, GHITM, GLG1, GM2A, GNG11, GNPDA1, GPX4,
GSDME, GSTO2, GSTP1, GTF3A, H2BC12, H3-3A, HAX1, HEBP2, HIGD2A, HINT1, HMGN1, HSBP1, HSP90B1, HSPA1A, HSPA1B, HSPA8, HTRA1, IER3, IFITM2, IFNGR2, IGF2BP2, IGFBP7, IL18, INPP5D, ITGA3,
ITGB4, ITPR3, JPT1, KCNN4, KRT15, KRTCAP2, LAMA3, LAMA5, LAMB1, LAMC2, LDHA, LDLR, LGALS1, LITAF, LMNA, LOC441087, LSM14A, LSM2, MDH2, METAP1, METAP2, MRPL1, MRPL13, MRPL23, MRPL24,
MRPL54, MRPL9, MRPS24, MSN, MSRB2, MT1A, MT2A, MTCH1, MTDH, MXD4, MYDGF, MYH9, NAP1L4, NDRG1, NDUFA11, NDUFA7, NDUFB9, NDUFS4, NDUFS7, NFKBIA, NINJ1, NIPSNAP2, NPM1, NT5E, NUDT5,
OAF, OCIAD2, P4HB, PABPC1, PARP4, PCBP2, PCNP, PEX11B, PHGDH, PHPT1, PIGY, PIK3R2, PMPCB, POLE3, POLE4, POLR2G, PPIB, PPP1R14B, PRNP, PRPF3, PRPF8, PSAT1, PSMB6, PSMB7, PSMD12,
PYGB, PYGL, RAB38, RABGAP1, RAC2, RACK1, RALGDS, RBIS, RBM34, RBMX, REXO2, RHOA, RIN2, RNASEH1, RNF149, RPL11, RPL12, RPL13A, RPL14, RPL15, RPL18A, RPL19, RPL22, RPL24, RPL30,
RPL31, RPL35, RPL35A, RPL36, RPL38, RPL39, RPL4, RPL5, RPL7A, RPL9, RPLP0, RPS13, RPS15A, RPS16, RPS18, RPS20, RPS24, RPS25, RPS27L, RPS28, RPS29, RPS3, RPS3A, RPS8, RPS9,
RPUSD4, RXRA, S100A10, S100A14, S100A2, S100A6, SAC3D1, SAE1, SARS1, SCD, SCPEP1, SERPINB1, SF3A2, SF3B2, SF3B5, SFRP1, SH3PXD2A, SHMT2, SLC25A5, SLC25A6, SLC7A5, SLC9D1, SND1, SOX15, SPIRE1,
SRPRB, SSBP1, SSR1, STK24, STMN3, STOM, STT3A, SUGT1, SUMO3, SUZ12, SYF2, SYT8, TATDN1, TBCE, TEAD2, TGFBI, TM7SF3, TMED10, TMED5, TNNT1, TPD52L2, TPM2, TPT1, TRAM1, TRIP6,
UBC, UROS, VDAC1, VIM, VPS28, VPS36, WARS1, WBP2, YWHAZ, ZNF358, ZNF486, ZNHIT1

Down-regulated or lower (288):
ACADVL, ACAT2, ACLY, ACTR2, AHCY, ALDH1A3, ALDH3A1, ALDOA, ALG8, ANLN, ANXA1, AP2S1, APH1A, ARHGEF2, ASPM, ATAD2, ATP5ME, ATP5MG, ATP5PD, ATP5PF, ATP6V1A, ATP6V1B1, AURKB, BCKDK, BOLA3,
C11ORF48, C1orf116, CA2, CALM2, CAPZA2, CAV1, CCNA1, CCNA2, CCNB2, CD24, CD55, CD81, CDC20, CDCA5, CDK2AP1, CDK6, CEBPB, CENPA, CENPF, CFL1, CGN, CKMT1A, CKS1B, CLDN7, CLPP,
CLTB, CNIH4, COX6C, COX7A2, COX7B, COX7C, CPA4, CRABP2, CSRP1, CST3, CSTA, CSTB, CTXN1, CYB5A, DBI, DCUN1D5, DDIT4, DDT, DDX21, DECR1, DHRS1, DIAPH1, DKC1, DKK1, DNMT1,
DSC2, DSG3, DTYMK, DUSP1, E2F5, EBNA1BP2, EGR1, EIF1, EIF4A2, EIF4G2, ELF1, EMP1, ENY2, FGFBP1, FTL, GALK1, GARS1, GJB2, GLA, GLRX5, GLTP, GPT2, GRWD1, GSPT1, GSTK1,
GTF2A2, GTPBP4, GUK1, H2AZ1, H4C3, HERPUD1, HMMR, HSP90AA1, HSP90AB1, HSPB1, HSPE1, HSPH1, ID1, ID3, IFI30, IFITM3, IGFBP6, IQGAP3, JUP, KIF14, KIF20A, KLK7, KPNB1, KRT10, KRT13,
KRT14, KRT16, KRT17, KRT18, KRT4, KRT5, KRT6B, KRT8, LAMP1, LAPTM4B, LMNB2, LMTK3, LOC402644, LOC642817, LRATD2, LSM5, MAD2L1, MAFB, MAL2, MAPRE1, MAT2A, MCM4, MCM7, MGST3, MSLN,
MUC1, MYL6, NCOA7, NDFIP2, NDUFA1, NDUFA2, NDUFA3, NDUFB2, NDUFB8, NDUFS5, NDUFS6, NDUFS8, NFKB1, NME1, NMU, NNMT, NOP53, NQO1, NSUN2, NUSAP1, P3H2, PARP1, PBK, PCLAF, PDHA1,
PERP, PHLDA1, PI3, POLR1D, POLR2A, PON2, PPA1, PPIC, PPP2R1A, PRC1, PRDX1, PRDX4, PRKAG2, PSMA3, PSMB5, PSPH, PTDSS1, PTGES, PTMA, PTPN13, PTTG1IP, QARS, RAB11A, RAB3IP, RAB5IF,
RAB8A, RAB9A, RANBP1, RANGAP1, RCC2, RHEB, RIPK2, RPA3, RPL18, RPL26, RPL27, RPL34, RPL36AL, RPL6, RPL8, RPLP2, RPS11, RPS12, RPS14, RPS19, RPS27A, RPS4X, RRM1, S100A16, S100A4,
S100A8, S100P, SAA1, SCARB1, SCGB1A1, SEC61G, SELENOW, SERF2, SERPINB2, SERPINB3, SERPINB5, SFT2D1, SLC25A23, SLC33A2, SLC38A2, SLPI, SNRPA1, SNRPG, SOD1, SPCS2, SPINT2, SPRR1A, SPRR1B, SPRR2A, SPRR3,
SRP14, SSR4, STC2, SUPT16H, TAF15, TBCA, TGM1, TIMM10, TIMP1, TM7SF2, TMEM106C, TMEM123, TMEM59, TMEM97, TNFRSF12A, TNPO2, TOMM20, TOMM40, TOP2A, TPI1, TPM3, TRIB3, TRIP13, TSPAN3, TST,
TUFM, TXNDC12, TXNIP, U2AF2, UBB, UBE2C, UBL5, UQCRB, VAMP8, VDAC2, XBP1, YBX1, ZMPSTE24

Study: GSE17802
